A549 AT9283 10NM 72H
Homo sapiens, Enrichr library Sciplex Drug Perturbation Signatures 2025

Set type: genes differentially expressed after treatment with a drug or compound
Resource: https://jaspar.elixir.no/

Up-regulated or higher (500):
AAK1, ABCC1, ABCC3, ABCC4, ABCD3, ABL2, ABLIM1, ABTB3, ACER2, ACTN1, ADAM9, ADD3, ADGRV1, ADNP, ADRA1B, AFDN, AFF4, AKAP10, AKAP13, ALCAM, ALDH3A1, ALPK2, ANK3, ANKRD11, ANKRD17,
ANKRD27, ANKRD44, ANO6, ANTXR1, ANXA2, APP, APPBP2, APTX, ARB2A, AREG, AREL1, ARFGEF2, ARHGAP12, ARHGAP32, ARHGAP5, ARHGEF28, ARIH1, ARL15, ARL5B, ARSD, ASAP1, ASCC3, ASTN2, ATAD1, ATOSA,
ATP2B1, ATP8B1, ATXN7L1, AUTS2, AVEN, B4GALT1, BABAM2, BAIAP2L1, BAX, BAZ2B, BCL2L1, BDNF, BICC1, BICD1, BMPR1A, BMPR1B, BMPR2, BRWD3, BTBD7, BTBD9, C2CD3, C5, CA12, CACNA2D1, CADM1,
CALU, CAMK1D, CAMK2D, CASK, CASP9, CCAR1, CCDC88A, CCNB1IP1, CCND1, CCND3, CCNT2, CD151, CD81, CDC42SE2, CDIN1, CDR2, CEACAM1, CELSR1, CEMIP2, CFDP1, CFH, CHD9, CHKA, CHST11, CLDN2,
CLINT1, CLU, CNKSR2, CNTN1, CNTNAP3, COL18A1, COL4A5, COP1, CORO1C, CP, CPA6, CPEB2, CPEB4, CPLANE1, CPNE8, CRTAP, CSAD, CST1, CSTPP1, CTNNA1, CTNND1, CTSD, CUEDC1, CYFIP2, CYRIB,
CYSTM1, DCBLD2, DCLK2, DENND11, DENND4A, DENND5B, DERA, DGKD, DIDO1, DLG1, DNAAF9, DNAJC22, DNM2, DNM3, DOCK5, DOCK8, DSCAML1, DSG2, DST, DSTN, DUSP5, EBF1, ECE1, EEF1A1, EEF2,
EFR3A, EGR1, EHBP1, EIF3E, EIF4G3, ELL2, ELMO1, ENOSF1, EPS8, ERC2, ERRFI1, ETFA, EVA1C, EVI5, EXOC6, EYA4, FAM107B, FAM168B, FBXL2, FBXL20, FER, FGL1, FMNL2, FN1, FOSL1,
FOSL2, FOXN3, FRAS1, FRK, FRMD3, FRMD5, FTO, GABARAPL1, GABRB3, GALNT10, GARNL3, GCNT2, GCNT3, GFPT1, GIPC1, GLIS3, GMDS, GOLGA4, GOLPH3L, GPC6, GPCPD1, GPHN, GPR135, GPRC5A, GRAMD1A,
GSK3B, GTF2E2, HERC2, HIF1A, HIPK2, HKDC1, HLA-E, HMGCS1, HNF4G, HNRNPC, IFT88, IGF1R, IGF2R, IGFBP3, IGFBP4, IL18, INPP4A, ITFG1, ITGB1, ITGB5, KANK1, KCNT2, KIAA1217, KIDINS220, KLHL5,
KMT2C, LAMB1, LASP1, LCLAT1, LDAH, LGALS12, LGALS3BP, LHFPL2, LIPH, LITAF, LMCD1, LPAR1, LRMDA, LRP5, LRRC23, MACF1, MAGI2, MAGI3, MANBA, MAP1B, MAP3K14, MAP3K2, MAP3K8, MAP4K5, MAST2,
MAST4, MBNL1, MCU, MDM2, MEGF9, MEIS2, MICU1, MICU2, MIDEAS, MMD, MMP7, MRTFA, MSI2, MTCL1, MTHFD1L, MUC13, MUC5B, MYEOV, MYO1B, MYOF, NAMPT, NBEA, NBEAL1, NCKAP1, NCOA1,
NECTIN2, NEDD4, NEMF, NF1, NFAT5, NFATC3, NFIA, NFX1, NR1D2, NR3C1, NR4A1, NR4A3, NRCAM, NRG1, NSMCE2, NT5C2, NT5DC3, NTRK3, NUAK2, OPA3, OPHN1, ORAI2, ORC4, OSBPL9, PALLD,
PAPPA, PARP4, PATJ, PBX1, PCMTD1, PDE3A, PDGFD, PDK4, PDLIM5, PDS5A, PDXK, PDZD8, PHACTR2, PI4KA, PICALM, PIGL, PIK3R1, PKN2, PLCB1, PLD3, PLD5, PLEKHH2, PLOD2, PLPP3, PLS3,
PON2, PPA1, PPM1B, PPP1R21, PPP2R2A, PPP4R3A, PPP6R2, PRAG1, PRICKLE2, PRKCE, PROCR, PRSS23, PSME4, PTGES2, PTP4A1, PTPN12, PTPRG, PTPRK, PTPRM, QKI, R3HDM2, RAB3GAP2, RABEP1, RAI1, RAP1B,
RAP1GAP2, RARS1, RASAL2, RBM47, RBMS1, RBMS2, RBPMS, RERE, RHOBTB1, RHPN2, RIN2, RIOK3, RIPK1, RNASEH1, RNF115, RNF13, RNF130, RNF19A, RNF43, ROCK2, RPL13A, RPL15, RPL31, RPS15, RPS19,
RPS27L, RPS4X, RPS6, RUSC2, SAMD4A, SBF2, SCAPER, SCFD2, SCMH1, SEC23B, SEL1L, SELENOI, SEMA3C, SESTD1, SETD7, SFMBT2, SFTPA2, SGCD, SH3PXD2B, SHANK2, SHLD2, SIL1, SIPA1L3, SLC30A9, SLC35F3,
SLC35F5, SLC38A1, SLC38A9, SLC41A2, SLC7A11, SLC7A5, SLCO3A1, SMAD3, SMAD5, SMIM29, SMYD3, SOX4, SPATA6L, SPATS2, SPG11, SPOP, SPRED2, SPTAN1, SQSTM1, SRGAP1, SSH2, ST8SIA4, STAT3, STK24, STOM,
SUCLG2, SUCO, SULF2, SVEP1, SVIL, SYAP1, SYNE2, SYNGAP1, SYT1, TBC1D8, TBL1XR1, TCP11L1, TFPI, TGFB2, TGFBR2, THADA, THSD4, TIGAR, TJP1, TLE1, TM4SF20, TM7SF3, TMC7, TMCC1, TMEM106B,
TMEM117, TMEM39A, TMEM41B, TMOD3, TNFAIP8, TNFRSF10B, TNFRSF21, TNFSF15, TNKS2, TNRC6B, TNS3, TOGARAM1, TOR1AIP2, TP63, TRAM1, TRIM24, TRIO, TRMT2B, TRPM7, TSC22D1, TSG101, TTC28, TTC7A, TXNRD1, TYW1,
UPF2, USP3, USP36, USP48, USP53, USP9Y, VCAN, VCL, VEZT, VMP1, VPS13C, VPS41, VPS54, WDFY3, WNK1, WWC3, WWTR1, XPR1, YBX3, ZBTB20, ZFHX3, ZMAT4, ZNF609, ZNF644, ZSWIM6

Down-regulated or lower (500):
AARS1, ABCC2, ABI2, ABR, ACACA, ACTG1, ACTN4, ADAR, ADCY8, ADGRG6, AGO2, AGO3, AGR2, AKAP1, AKAP12, AKR1B1, AKR1B10, AKR1C1, AKR1C2, AKR1C3, ALDH1A1, ALDH2, ALDH3A2, AMBRA1, AMOTL1,
ANP32B, ANXA7, AP3B1, ARF1, ARHGAP11A, ARHGAP11B, ARHGAP26, ARHGAP35, ARID1B, ARID2, ARIH2, ARPP19, ASCC1, ASPM, ASXL1, ATAD2, ATAD5, ATE1, ATP1A4, ATP2A2, AURKA, AXL, BASP1, BAZ1B, BCAP31,
BCAS3, BCL6, BIRC5, BLM, BRCA1, BRCA2, BRI3BP, BRIP1, BRWD1, BSG, BZW2, C2CD2, CADM2, CALR, CAMKMT, CANX, CAPNS1, CARHSP1, CBX3, CBX5, CCDC138, CCDC57, CCNK, CCT4, CDC25C,
CDC27, CENPE, CENPF, CENPP, CEP128, CEP55, CHURC1-FNTB, CKAP4, CKAP5, CLASRP, CLIP1, CLPTM1, CMIP, CMSS1, CNKSR3, CNNM1, CNNM2, CNOT10, COG5, COMMD1, COX8A, CPT1A, CRIM1, CRK, CSE1L,
CSGALNACT1, CTBP2, CUL1, CUX1, CYB5B, CYP24A1, DAPK1, DDB1, DEAF1, DEK, DHDDS, DHX34, DIAPH2, DIAPH3, DIS3L, DLG5, DLGAP3, DLGAP5, DNAJC5, DNAJC7, DSCAM, DYNC1H1, E2F3, ECH1, EDF1,
EEIG1, EFNA5, EIF3A, ELF2, ELOVL6, ELP4, ENO1, ERC1, ETHE1, EXO1, FADS2, FANCA, FANCI, FBL, FBXO17, FCGBP, FGD4, FKTN, FLNA, FOXK1, FOXK2, FTH1, FTL, FUS, FXYD5,
GAPDH, GART, GATAD2B, GBE1, GCN1, GLG1, GNPDA1, GOLGB1, GOLIM4, GPAT3, GPATCH4, GPBP1L1, GPR39, GPX2, GRAMD1B, GRB2, GSPT1, GSR, GTF2IRD1, GTF3C2, GULP1, H1-3, H2AZ2, HACD2, HDAC3,
HEATR1, HEATR5A, HIBCH, HIP1, HJURP, HMGA1, HNRNPH1, HP1BP3, HSF1, HSP90AA1, HSP90AB1, HSP90B1, HSPA5, HSPA9, HUWE1, IGF2BP1, IGF2BP3, IMMP2L, ITSN2, JMJD1C, KANSL1, KAT6A, KCTD20, KDELR1, KHDC4,
KIAA1958, KIF11, KIF13A, KIF13B, KIF18B, KIF4A, KIFC3, KLF5, KMT2A, KMT5B, KNL1, KNTC1, KPNA3, KPNA6, KPNB1, KRT18, KRT8, KRT81, KTN1, KYNU, LAMA5, LARP1B, LATS1, LBR, LDHA,
LGR4, LIN9, LLGL2, LOC112694756, LPGAT1, LRIF1, LRRFIP1, LUC7L3, LY6E, MAP3K21, MAP3K3, MAP3K5, MAP7, MARK3, MBTPS1, MCM4, MDH2, MED13L, MEIS3, MELK, MFSD11, MISP, MKI67, MKLN1, MMS22L,
MPG, MPRIP, MRPL12, MRPS27, MRPS34, MRPS35, MTDH, MTUS1, MUC5AC, MUSK, MYL6, MYO10, MYO18A, MYO1D, MYO1E, NAA25, NCAPD2, NCOA3, NCOR2, NDUFB9, NEO1, NFATC2IP, NFIB, NINL, NOP56,
NPAS2, NPRL3, NQO1, NSD1, NSD2, NUCKS1, NUP160, NUP43, NUP93, OGA, OLA1, P4HB, PA2G4, PARD3, PCDH9, PCYOX1, PDE10A, PDE4D, PDE6D, PDE7A, PDE8A, PDIA4, PERP, PFN1, PHGDH,
PIF1, PILRB, PITPNA, PKM, PLA2G4A, PLCB4, PLEC, PLP2, PMEPA1, POC1B, POLK, POLR2L, POTEF, POU2F1, PPARG, PPIB, PPM1G, PPP1CA, PPP1CB, PPP1R9A, PPP2R5E, PPRC1, PPTC7, PRC1, PRDX1,
PRKAA1, PRKD2, PRKD3, PRKDC, PRKRA, PROC, PRR11, PRRC2C, PSAT1, PSD3, PSMA3, PSMD11, PTBP1, PTGES3, PTGR1, PTMA, PTMS, QPCTL, QRICH1, R3HDM1, RAB22A, RAB5A, RACK1, RAD51B, RARB,
RASA2, RBFOX3, RCOR1, RHOA, RNASE3, RNF138, RNF145, RNF216, RNF217, RPH3AL, RPL19, RPL23A, RPL28, RPL30, RPL32, RPL35, RPL36, RPL37A, RPL39, RPLP0, RPLP1, RPRD2, RPS21, RPS5, RPS6KA3,
RPTOR, RRM1, RUVBL2, S100A6, SBNO1, SCAI, SCAMP4, SCD, SEC11A, SEMA4B, SEPTIN9, SET, SETD2, SETD5, SF3B3, SH3D19, SH3PXD2A, SLC1A5, SLC22A23, SLC25A37, SLC3A2, SLC9A8, SLTM, SLX4IP, SMC4,
SMG1, SMIM44, SMOX, SMURF1, SNRPA1, SNRPB, SNRPD2, SNX29, SNX5, SPACA6, SPIDR, SPTBN1, SPTLC2, SRBD1, SREBF2, SRRM1, ST3GAL3, ST6GAL2, STAU1, STIL, STYXL1, SUPT16H, SYNGR2, TAF2, TANC2,
TANGO6, TBC1D14, TBL1X, TCF20, TCOF1, TENT4A, TESC, TGIF1, TGOLN2, THOC2, THRB, THSD7A, TK1, TKT, TMBIM6, TMEM181, TMEM245, TMPO, TMSB10, TNPO1, TNS4, TOP2A, TPI1, TPM3, TPM4,
TPX2, TRAP1, TRIM37, TRIP12, TRRAP, TTC39C, TUBA1B, TUBB, TXN2, UBASH3B, UBE2E2, UBE2K, UBE2M, UBL4A, UBN2, UGDH, UGP2, UNK, UQCR11, USP32, USP34, USP37, USP6NL, USP9X, UTP6,
VCP, VIM, VPS13A, VPS29, VPS72, VTA1, WAC, WDR43, WDR62, WIPF2, WWOX, XPO1, XPOT, XRCC6, YME1L1, YWHAB, YWHAG, ZC3H18, ZC3H3, ZCCHC7, ZCCHC8, ZKSCAN1, ZMYM2, ZMYND8, ZNF280C
